# LJP009 HEPG2 24H-KIN001-055-0.12

Organism: Homo sapiens
Source: Enrichr library LINCS L1000 Chem Pert
Set type: genes differentially expressed after treatment with a drug or compound
Resource: https://clue.io/

Up-regulated or higher (25):
AKR1C1, ATP1B3, ATP6V0E1, COL4A5, CXCL8, ELAVL1, ELP1, FAM30A, FBN2, FOLR1, GNAS, HSPA2, ISOC1, JADE2, KRT16, LTF, ME1, MMP7, RAB31, RBP1, SPP1, SRC, STC2, TEX10, TNFAIP3

Down-regulated or lower (86):
MT1E SCNN1A PDGFRL BGN MYO1D PPP1R3C NMU SLC27A3 MMP2 EPHX1 SPINK1 HLA-DRB1 IGHM AEBP1 PDGFD CILP CIRBP RCBTB2 ADIRF PTGER4 F13A1 DPYSL2 MATN2 PTGIS DAP
MYH11 CAST PLA2G2A TENT4A CASP1 CFD IGFBP7 MTSS1 TUBB2A RCAN2 CYBB EVI2A HLA-DPA1 TM9SF3 JCHAIN DPYSL3 IGKC CPE RTN1 ADA2 ABAT ARL4C HMGCS2 DKK3 CXCR4
TUBB2B CD74 RGS5 TMEM176B DPYD SFRP4 BLNK CMAHP HLA-DPB1 SLC39A8 FGL2 HLA-DRA EFEMP1 CADM1 ACTG2 TMEM176A PTPRN2 PMM2 KCTD12 BEX1 LPAR6 COMP PAPSS2 IGL CHN2
AOX1 FAM13A CFH SERPINE2 IGF1 FHL1 WASHC5 THBS2 MOK CTSS ARMCX2
